Allyl Alcohol-16 mg/kg in Saline-Rat-Kidney-1d
Rattus norvegicus, Enrichr library DrugMatrix

Set type: genes differentially expressed in rat or human cells and tissues after a compound
Resource: https://ntp.niehs.nih.gov/drugmatrix/

Up-regulated or higher (304):
P4hb, Sertad1, Thnsl2, Dao, Rps20, Glyatl2, Rps10, Jade1, Pfdn5, Naxd, Slc22a1, Rrp7a, Gadd45gip1, Timm21, Anp32a, Hprt1, Psme1, Nap1l4, Sstr2, Snn, Pgap6, Gamt, Trnt1, Dio1, Fxyd2,
Hspa8, Gatm, Ctsz, Atp6v0b, Atp1a2, Vps29, Rps17, Utp3, Fmc1, Sub1, Copb2, Amacr, Polr2g, Kmt2b, Dmac1, Shmt2, RGD1564906, Uqcc2, Mrpl11, Sars1, Hfe, Setd1a, Bckdhb, Fam20c, Asic3,
Pold4, Pkib, Trappc6a, Rpl39, Snrpb, Gpx8, Timm13, Ldhal1, Anxa5, Pgam1, Sap30bp, Hoga1, Inpp5b, Nfe2l2, Olr1, Lamtor2, Mif, Ccs, Mcrip2, Tnfsf12, Farsb, Perp, Ibsp, Pabir1, Akr1b1,
Samm50, Rpl32, Psma5, Rpl10, Psmb4, Tyrobp, Fbxo6, Bola1, Atp1a3, Tmlhe, Luc7l2, Sfr1, Hnmt, Hipk1, LOC103690178, UGT1A6, Tff3, Tmem50a, Rab11a, Mrpl53, Rps11, Dcxr, Tmem50b, Spcs3, Aspa,
Rexo2, Dusp11, Emc3, Ggh, Mat2b, Capg, Acadl, Lrpprc, Rpl35a, Ankrd13c, Ppp1cc, Nupr1, Inmt, Cmbl, Nit2, Gpx3, Manf, Kifc1, G0s2, Shisa5, Iah1, Polr2i, Slc14a2, Tagln, Bdh2,
Pklr, Ephx2, Atp5mc1, RGD1565157, Ncbp1, Rapsn, Mrpl43, Krt7, Cib1, Pdcd6ip, Psmc2, Serpini2, Psmb3, Kdelr1, Ttc1, Isyna1, Ppa1, Uqcrh, Lypla1, Trir, Pbld1, Lage3, Ppfia4, Pole4, Eif2s1,
Enpep, Ldha, Rps7-ps20, Spp1, Rbp1, Cyp1a1, Tmem223, Anxa1, Psmb7, Uba2, Rpl21, Ptcd3, Nme2, Hacl1, Ube2b, Rpsa, Suox, Acyp1, Sdf2l1, Mrps23, Mgst1, Grpel1, Ezr, Gatad2b, Wdr12,
Katnbl1, Csrp1, RGD1561181, Sctr, Rhoc, Aard, Ddx27, Trappc2, Fth1, Gclm, Nme1, Gda, Wfdc2, S100a1, S100b, Slk, Comt, Mgat1, Rps3a, Gdf15, Prdx1, Spp2, Srsf11, Ndufb8, Cox5a,
Baz1b, Chchd3, Gsta3, Lrp2, Fbp1, Sar1b, S100a4, Vps51, Brd2, Psma2, Rps15, Zfp746, Srrm2, Rbis, Calm2, Cmpk1, Kcna2, Mrps11, Higd2a, Abtb2, Tpt1, Sparc, Fbxo9, Eif3h, Acp3,
Khk, Arf5, Pfdn1, Atp5pb, Ppp1cb, Mrpl42, Mrps25, Rap1gap, Psg19, Smad5, Dusp2, Urod, Adora1, Dcn, Ypel3, Marf1, Mrpl16, Rps6, Pum2, Cops9, C5h1orf210, Slc22a12, Btf3, Rab5if, Cstb,
Lyz2, Use1, Npc2, Kiaa0930, Nubp1, Selenow, Klc4, Mcpt1, Rpl6, Selenop, Cnot10, Ran, Abhd8, Mrps5, Gal, Swi5, Barhl1, Anpep, Ctsd, Rnf5, Pebp1, Cryab, Tmem126a, Psma6, Gpha2,
Nptxr, Hspe1, Scp2, Cox7a2l, RGD1563521, Mmp2, Gsta2, Gstp1, Ciao2a, Prpsap2, Tarbp2, Glrx3, Tln2, Tspan8, Timm10, Hcfc1r1, Slc7a12, Clcnka, Mcee, Sema6a, Chd1l, Mrps35, Septin4, Ubxn6, Slc2a5,
Exosc2, Cdk1, Ppp1ca, Suclg1

Down-regulated or lower (296):
Aadat, Abcb10, Abhd14b, Abhd17c, Acaa1b, Acad8, Acads, Acat1, Acox1, Acsm2, Acss2, Acta2, Acy1, Adam15, Add3, Adh1c, Adss2, Agxt2, Ak4, Akr1a1, Akr7a3, Aldh6a1, Ammecr1l, Anapc5, Apcs,
Apoe, Arid2, Arl2bp, Atp1b1, Atp5f1a, Atp5f1c, Atp5mc3, Atp5po, Atp6ap2, Atp6v0e2, Atp6v1a, Atrnl1, Baat, Banf1, Bckdk, Bex3, Bkgd, Bri3, Btbd2, C13h1orf115, C17h6orf62-ps1, Ca2, Ca3, Calb1, Calm3,
Camk2n1, Canx, Cbs, Ccdc47, Cd63, Cd74, Cdc42, Cdc50a, Ces1c, Cfl1, Chst10, Cic, Cidea, Cltc, Cndp1, Cnot2, Cnppd1, Coa5, Col4a5, Commd8, Copb1, Coprs, Copz1, Cryz, Csde1,
Ctbp1, Ctdsp1, Ctla2a, Ctnnal1, Ctsl, Cubn, Cx3cl1, Cxxc5, Cyp2e1, Ddc, Depp1, Dis3l, Dpp4, Dpp7, Dpys, Dram2, Dusp3, Eef1b2, Eef1g, Egf, Ehd1, Eif4g2, Eif5, Epcam, Eps8,
Erp29, Esd, Ethe1, Fahd2a, Fbln5, Fbxw5, Fmo1, Fos, G6pc1, Gabarap, Gabpb1, Gadd45a, Galm, Galnt11, Gars1, Gc, Gclc, Gdi2, Gk, Glod5, Glul, Gstt3, Haao, Hadh, Hao2,
Hexa, HIAT1, Hibadh, HIST1H4B, Hk1, Hmga2, Hmgn1, Hpcal1, Hrg, Hsbp1, Igfbp5, Igsf11, Immt, Inhbe, Irf2bpl, Kank1, Kctd6, Klf9, Pnp, Kti12, L3hypdh, Lamp1, Lamp2, Ldhb, LOC100912041,
LOC120102456, LOC690109, Lrpap1, Lsm14a, Maf, Mag, Manba, Me1, Med1, Mgat3, Mims1, Mpdu1, Mrfap1, Mrpl15, Mrpl28, Mtarc2, Ndrg1, Ndufa3, Ndufaf8, Ndufb10, Ndufb5, Ndufs7, Nedd4, Nfib, Cbfb,
Nisch, Nit1, Nlgn2, Nnt, Nop53, Nr1h4, Osgin1, Pacc1, Pacsin2, Pah, Palm2akap2, Papss1, Park7, Pcbp1, Pccb, Pecr, Pex5, Pgk1, Phb2, Pkig, Plau, Plcg1, Plpp2, Plpp3, Pnpla2,
Pnrc1, Popdc2, Ppp1r1a, Prkra, Prodh2, Prph, Psat1, Psmd2, Ptgds, PTHR1, Pts, Pttg1ip, Pyroxd2, Qprt, Rab11fip5, Rbm8a, Rbpms2, Rdh16, Retsat, Rhcg, Rida, Rin2, Rnf10, Rnpep, Rpl12,
Rpl23, Rps19, RT1-Da, Rtl8a, Sdhb, Sdhd, Sephs2, Sert1, Sf3b2, Sft2d2, Skap2, Slc17a5, Slc19a1, Slc25a30, Slc3a1, Slc4a4, Slc6a8, Smpd1, Snw1, Sorbs1, Sostdc1, Sptbn1, Stard7, Stmn1, Sult1c2a,
Dst, Sumf2, Sypl1, Syvn1, Tagln2, Tbca, Tceal9, Tcp1, Tgm2, Thada, Tjp1, Tm9sf1, Tmed10, Tmem14c, Tmem150a, Tmem183a, Tmem252, Tns1, Tollip, Top1, Tor1aip1, Tprg1l, Tram1, Trim2, Trim35,
Tsc22d1, Tsc22d4, Tsen34, Tspan3, Tst, Tubb4b, Tubb5, Txn1, Txnip, Ugdh, Uso1, Vdac2, Vdac3, Vegfa, Vps25, Wdfy1, Wdr83os, Xpo7, Zfand6, Zfp36, Zfp469
